Organism: Homo sapiens
Source: Enrichr library Drug Perturbations from GEO 2014
Set type: genes differentially expressed after treatment with a drug or compound
Resource: http://www.ncbi.nlm.nih.gov/geo/

Up-regulated or higher (109):
AARS1, ACTB, ALDOA, ANXA5, AP2S1, ASNS, ATF4, ATP5PD, ATP6V1C2, B2M, CALR, CANX, CARS1, CCDC73, CDKN2A, COX4I1, COX6A1, CRELD2, CTSB, CYBA, CYC1, CYCS, DDOST, EIF1, EIF2S2,
EIF3C, EIF3CL, EIF4EBP1, EIF5A, EMP3, FADS1, FAU, FTH1, FTL, GAPDH, GARS1, GNAS, GPI, GPX1, H3-3B, HERPUD1, HLA-B, HMGA1, HSPA8, HSPA9, HYOU1, IARS1, LOC388344, LOC643300, MANF,
MARS1, MTHFD2, NACA, NFE2L1, NME1, NOMO3, NOP53, ODC1, P4HB, PDIA3, PDIA6, PFN1, PLAU, POLR2G, PPIB, PRMT1, PSAT1, PSMB4, RACK1, RANBP1, RPL10, RPL12, RPL13, RPL13A, RPL14P1,
RPL18, RPL19, RPL22L1, RPL3, RPL7A, RPN2, RPS11, RPS12, RPS14P3, RPS16, RPS19, RPS6, RPS9, SARS1, SERPINE1, SET, SHMT2, SLC3A2, SNHG32, SRSF2, SSR2, TARS1, TCEA1, TFPI2, TMBIM6,
TMSB10, TNFRSF12A, TRIB3, UBE2M, UBE2S, WARS1, YARS1, YBX1, YBX3

Down-regulated or lower (16):
- ACTB (actin beta)
- ACTG1 (actin gamma 1)
- ANXA2 (annexin A2)
- CFL1 (cofilin 1)
- EEF1A1 (eukaryotic translation elongation factor 1 alpha 1)
- GAPDH (glyceraldehyde-3-phosphate dehydrogenase)
- MIB1 (MIB E3 ubiquitin protein ligase 1)
- PPIA (peptidylprolyl isomerase A)
- RPL23A (ribosomal protein L23a)
- RPL39 (ribosomal protein L39)
- RPL7 (ribosomal protein L7)
- RPS10 (ribosomal protein S10)
- RPS17 (ribosomal protein S17)
- RPS2 (ribosomal protein S2)
- TUBA1B (tubulin alpha 1b)
- TUBA1C (tubulin alpha 1c)

Set: cyclosporine homo sapiens gpl96 gse30952 chdir
Study: GSE30952
